Set: LJP006 MCF7 3H-AZD-7762-1.11
Species: Homo sapiens
Database: Enrichr library LINCS L1000 Chem Pert
Set type: genes differentially expressed after treatment with a drug or compound
Resource: https://clue.io/

Up-regulated or higher (38):
- AGR2 (anterior gradient 2, protein disulphide isomerase family member)
- AK4 (adenylate kinase 4)
- AOC1 (amine oxidase copper containing 1)
- ASPM (assembly factor for spindle microtubules)
- AURKA (aurora kinase A)
- C6orf62 (chromosome 6 open reading frame 62)
- CENPF (centromere protein F)
- CIT (citron rho-interacting serine/threonine kinase)
- COL9A2 (collagen type IX alpha 2 chain)
- CYBRD1 (cytochrome b reductase 1)
- DLGAP5 (DLG associated protein 5)
- EAPP (E2F associated phosphoprotein)
- EFNB2 (ephrin B2)
- F3 (coagulation factor III, tissue factor)
- FGFR3 (fibroblast growth factor receptor 3)
- GPM6B (glycoprotein M6B)
- H2BC8 (H2B clustered histone 8)
- HMGB3 (high mobility group box 3)
- IGKV4-1 (immunoglobulin kappa variable 4-1)
- ITGA6 (integrin subunit alpha 6)
- KIF14 (kinesin family member 14)
- KIF20A (kinesin family member 20A)
- LEF1 (lymphoid enhancer binding factor 1)
- LPL (lipoprotein lipase)
- LTBP1 (latent transforming growth factor beta binding protein 1)
- MT1H (metallothionein 1H)
- PLK1 (polo like kinase 1)
- PTGS1 (prostaglandin-endoperoxide synthase 1)
- SEC22B (SEC22 homolog B, vesicle trafficking protein)
- SLC26A2 (solute carrier family 26 member 2)
- SPP1 (secreted phosphoprotein 1)
- SPTSSA (serine palmitoyltransferase small subunit A)
- TGFBI (transforming growth factor beta induced)
- TNNT1 (troponin T1, slow skeletal type)
- TOP2A (DNA topoisomerase II alpha)
- TPSAB1 (tryptase alpha/beta 1)
- TPSB2 (tryptase beta 2)
- TXNIP (thioredoxin interacting protein)

Down-regulated or lower (33):
AKAP12, AZGP1, BST2, CCL4, CCND1, CCNE2, CD200, CHGB, CPB1, DHRS2, EGR1, EGR3, HLA-DQB1, HLA-E, IGFBP5, KRT13, KRT23, LGALS3BP, MAFF, MAP1B, MYLK, NCAM1, NRIP1, PIK3R1, PLN,
PPL, S100P, SCGB2A2, SERPING1, SLC1A1, SMCO4, SORBS2, VGLL1
